BD-47-NP88_0.1uM
Homo sapiens, Harmonizome dataset NIBR DRUG-seq U2OS MoA Box Gene Expression Profiles

Dose=0.1uM, A-967079, TRPA1 Antagonists targeting TRPA1 (Novartis, 42641861)

Link: https://pubchem.ncbi.nlm.nih.gov/compound/42641861
Set type: drug perturbation
Association: gene-drug perturbation associations by differential expression of gene following drug perturbation
Measurement: gene expression by RNA-seq

Increased expression (3):
- UBC (ubiquitin C)
- OLFML3 (olfactomedin like 3)
- APEH (acylaminoacyl-peptide hydrolase)

Decreased expression (8):
- SOD2 (superoxide dismutase 2)
- UBE2E3 (ubiquitin conjugating enzyme E2 E3)
- BORCS8 (BLOC-1 related complex subunit 8)
- ARF6 (ARF GTPase 6)
- PDPN (podoplanin)
- MORC2 (MORC family CW-type zinc finger 2)
- STX3 (syntaxin 3)
- CDK2 (cyclin dependent kinase 2)
